Organism: Homo sapiens
Source: Harmonizome dataset Tahoe Therapeutics Tahoe 100M Perturbation Atlas
Set type: drug perturbation
Association: gene-drug perturbation associations by differential expression of gene following drug perturbation
Measurement: gene expression by RNA-seq

Increased expression (100):
- ERO1A (endoplasmic reticulum oxidoreductase 1 alpha)
- ADAM10 (ADAM metallopeptidase domain 10)
- ZNF292 (zinc finger protein 292)
- RBM39 (RNA binding motif protein 39)
- DSCAM (DS cell adhesion molecule)
- FLNB (filamin B)
- PICALM (phosphatidylinositol binding clathrin assembly protein)
- ZCCHC7 (zinc finger CCHC-type containing 7)
- CRIM1 (cysteine rich transmembrane BMP regulator 1)
- BRWD1 (bromodomain and WD repeat domain containing 1)
- ECT2 (epithelial cell transforming 2)
- NBAS (NBAS subunit of NRZ tethering complex)
- ZFAND3 (zinc finger AN1-type containing 3)
- GOLGA4 (golgin A4)
- RBPJ (recombination signal binding protein for immunoglobulin kappa J region)
- SOX6 (SRY-box transcription factor 6)
- SSBP2 (single stranded DNA binding protein 2)
- QKI (QKI, KH domain containing RNA binding)
- KDM3A (lysine demethylase 3A)
- ZNF608 (zinc finger protein 608)
- TBL1XR1 (TBL1X/Y related 1)
- CCNL1 (cyclin L1)
- MSI2 (musashi RNA binding protein 2)
- ELOVL5 (ELOVL fatty acid elongase 5)
- PPP2R2A (protein phosphatase 2 regulatory subunit Balpha)
- PPP3CA (protein phosphatase 3 catalytic subunit alpha)
- TGFBR3 (transforming growth factor beta receptor 3)
- MON2 (MON2 regulator of endosome-to-Golgi trafficking)
- RNF145 (ring finger protein 145)
- KMT2E (lysine methyltransferase 2E (inactive))
- ADAM9 (ADAM metallopeptidase domain 9)
- HDAC9 (histone deacetylase 9)
- DYRK1A (dual specificity tyrosine phosphorylation regulated kinase 1A)
- XPO1 (exportin 1)
- SAMD4A (sterile alpha motif domain containing 4A)
- EIF4A2 (eukaryotic translation initiation factor 4A2)
- ZNF638 (zinc finger protein 638)
- PTBP2 (polypyrimidine tract binding protein 2)
- CDC73 (cell division cycle 73)
- TXNRD1 (thioredoxin reductase 1)
- HSPA9 (heat shock protein family A (Hsp70) member 9)
- ITGB1 (integrin subunit beta 1)
- ZMYM2 (zinc finger MYM-type containing 2)
- TFG (trafficking from ER to golgi regulator)
- CD47 (CD47 molecule)
- COG5 (component of oligomeric golgi complex 5)
- ANKRD11 (ankyrin repeat domain 11)
- ANK2 (ankyrin 2)
- CNOT6L (CCR4-NOT transcription complex subunit 6 like)
- TMF1 (TATA element modulatory factor 1)
- PYGB (glycogen phosphorylase B)
- NFIA (nuclear factor I A)
- MBD5 (methyl-CpG binding domain protein 5)
- BIRC6 (baculoviral IAP repeat containing 6)
- UBR5 (ubiquitin protein ligase E3 component n-recognin 5)
- TBC1D5 (TBC1 domain family member 5)
- KMT2C (lysine methyltransferase 2C)
- NFAT5 (nuclear factor of activated T cells 5)
- LUC7L3 (LUC7 like 3 pre-mRNA splicing factor)
- RAB6A (RAB6A, member RAS oncogene family)
- TMEM65 (transmembrane protein 65)
- LPP (LIM domain containing preferred translocation partner in lipoma)
- COPA (coat protein complex I subunit alpha)
- MLLT10 (MLLT10 histone lysine methyltransferase DOT1L cofactor)
- NCKAP1 (NCK associated protein 1)
- NUP58 (nucleoporin 58)
- GFPT1 (glutamine--fructose-6-phosphate transaminase 1)
- USP3 (ubiquitin specific peptidase 3)
- SEC31A (SEC31 homolog A, COPII component)
- YEATS2 (YEATS domain containing 2)
- TTC3 (tetratricopeptide repeat domain 3)
- ZFC3H1 (zinc finger C3H1-type containing)
- DOCK3 (dedicator of cytokinesis 3)
- SBF2 (SET binding factor 2)
- ANKRD17 (ankyrin repeat domain 17)
- RERE (arginine-glutamic acid dipeptide repeats)
- HELZ (helicase with zinc finger)
- DENND5A (DENN domain containing 5A)
- ZNF148 (zinc finger protein 148)
- SPTAN1 (spectrin alpha, non-erythrocytic 1)
- FNDC3B (fibronectin type III domain containing 3B)
- CAMTA1 (calmodulin binding transcription activator 1)
- ARID2 (AT-rich interaction domain 2)
- HNRNPA1 (heterogeneous nuclear ribonucleoprotein A1)
- TNRC6A (trinucleotide repeat containing adaptor 6A)
- CHD7 (chromodomain helicase DNA binding protein 7)
- OGA (O-GlcNAcase)
- TMEM41B (transmembrane protein 41B)
- GARS1 (glycyl-tRNA synthetase 1)
- SMYD3 (SET and MYND domain containing 3)
- TRERF1 (transcriptional regulating factor 1)
- PRELID2 (PRELI domain containing 2)
- HIVEP2 (HIVEP zinc finger 2)
- USP24 (ubiquitin specific peptidase 24)
- SMG1 (SMG1 nonsense mediated mRNA decay associated PI3K related kinase)
- SRP54 (signal recognition particle 54)
- NAMPT (nicotinamide phosphoribosyltransferase)
- CNOT1 (CCR4-NOT transcription complex subunit 1)
- FXR1 (FMR1 autosomal homolog 1)
- KDM6A (lysine demethylase 6A)

Decreased expression (100):
- GAPDH (glyceraldehyde-3-phosphate dehydrogenase)
- PTMA (prothymosin alpha)
- RPS6 (ribosomal protein S6)
- RPS8 (ribosomal protein S8)
- TPT1 (tumor protein, translationally-controlled 1)
- BMP10 (bone morphogenetic protein 10)
- RPL35A (ribosomal protein L35a)
- PKM (pyruvate kinase M1/2)
- ACTG1 (actin gamma 1)
- RPLP1 (ribosomal protein lateral stalk subunit P1)
- B3GALT1 (beta-1,3-galactosyltransferase 1)
- HSP90AA1 (heat shock protein 90 alpha family class A member 1)
- RPL34 (ribosomal protein L34)
- RPL26 (ribosomal protein L26)
- CCND1 (cyclin D1)
- RPL12 (ribosomal protein L12)
- RPL37A (ribosomal protein L37a)
- RPL31 (ribosomal protein L31)
- ARL4C (ARF like GTPase 4C)
- VCL (vinculin)
- RPS19 (ribosomal protein S19)
- RPL19 (ribosomal protein L19)
- RPL9 (ribosomal protein L9)
- RPS23 (ribosomal protein S23)
- RPS13 (ribosomal protein S13)
- PDE4B (phosphodiesterase 4B)
- RPL23 (ribosomal protein L23)
- HSPB1 (heat shock protein family B (small) member 1)
- CPED1 (cadherin like and PC-esterase domain containing 1)
- TM4SF1 (transmembrane 4 L six family member 1)
- RPS3 (ribosomal protein S3)
- TNFRSF11B (TNF receptor superfamily member 11b)
- RPLP2 (ribosomal protein lateral stalk subunit P2)
- ENO1 (enolase 1)
- RPS25 (ribosomal protein S25)
- RPS12 (ribosomal protein S12)
- RPL11 (ribosomal protein L11)
- S100A4 (S100 calcium binding protein A4)
- RPL36 (ribosomal protein L36)
- RPS27A (ribosomal protein S27a)
- CALM2 (calmodulin 2)
- RPL7A (ribosomal protein L7a)
- RPS24 (ribosomal protein S24)
- S100A9 (S100 calcium binding protein A9)
- INPP4B (inositol polyphosphate-4-phosphatase type II B)
- RACK1 (receptor for activated C kinase 1)
- RPLP0 (ribosomal protein lateral stalk subunit P0)
- RPL32 (ribosomal protein L32)
- TMSB10 (thymosin beta 10)
- S100A10 (S100 calcium binding protein A10)
- RPS16 (ribosomal protein S16)
- EGFR (epidermal growth factor receptor)
- RBMS3 (RNA binding motif single stranded interacting protein 3)
- RPL7 (ribosomal protein L7)
- RPS21 (ribosomal protein S21)
- RPS11 (ribosomal protein S11)
- RPS14 (ribosomal protein S14)
- RPL35 (ribosomal protein L35)
- RPL17-C18orf32 (RPL17-C18orf32 readthrough)
- RPL37 (ribosomal protein L37)
- RPL8 (ribosomal protein L8)
- GLI3 (GLI family zinc finger 3)
- TPI1 (triosephosphate isomerase 1)
- RPS15 (ribosomal protein S15)
- NPAS2 (neuronal PAS domain protein 2)
- S100A6 (S100 calcium binding protein A6)
- RPL36A (ribosomal protein L36a)
- RPS2 (ribosomal protein S2)
- EBNA1BP2 (EBNA1 binding protein 2)
- EIF1 (eukaryotic translation initiation factor 1)
- MYL12B (myosin light chain 12B)
- RPS17 (ribosomal protein S17)
- MKI67 (marker of proliferation Ki-67)
- LOC102724023 (glutamine amidotransferase class 1 domain containing 3B)
- NFE2L2 (NFE2 like bZIP transcription factor 2)
- RPL30 (ribosomal protein L30)
- YWHAB (tyrosine 3-monooxygenase/tryptophan 5-monooxygenase activation protein beta)
- RPS27 (ribosomal protein S27)
- PFN1 (profilin 1)
- RPL13A (ribosomal protein L13a)
- AHNAK (AHNAK nucleoprotein)
- CALM1 (calmodulin 1)
- TPM4 (tropomyosin 4)
- RPL18 (ribosomal protein L18)
- SERPINB1 (serpin family B member 1)
- RPS29 (ribosomal protein S29)
- RPS10 (ribosomal protein S10)
- HMGB1 (high mobility group box 1)
- RPL5 (ribosomal protein L5)
- KPNB1 (karyopherin subunit beta 1)
- FOXP1 (forkhead box P1)
- RPL10A (ribosomal protein L10a)
- RPL27A (ribosomal protein L27a)
- SLC38A2 (solute carrier family 38 member 2)
- TUBA1B (tubulin alpha 1b)
- TOP2A (DNA topoisomerase II alpha)
- TUBB4B (tubulin beta 4B class IVb)
- CD55 (CD55 molecule (Cromer blood group))
- RPS5 (ribosomal protein S5)
- EMP3 (epithelial membrane protein 3 (MAM blood group))

Gene set: Salicylic acid_SNU-1
Salicylic acid perturbation in SNU-1 cell line (Tahoe Therapeutics)
